Organism: Homo sapiens
Source: CM4AI KOLF21J CRISPRi Gene Perturbation Atlas, Harmonizome

Up-regulated genes (263):
CYP1A2, SUSD2, GGTA1, ASAH2, LRRC32, SP5, KLK15, TSPAN19, ADAM2, GAD2, ANGPTL8, GCGR, MAP3K7CL, IL6, TGM4, ODF1, PDCD5, RS1, CNTN6, GRIN1, CIMIP2B, KCNH1, CCR3, KRT86, SLC39A5,
SNX20, BTNL8, KCNK9, CTSO, ZNF35, EIF2S3B, MYH7B, TGM2, PLET1, NRIP3, CDKL3, LGALS8, CLEC18B, EIF3B, PADI4, ORM2, TOMM20L, DUSP13B, PCDHGA1, HAGH, NEK3, CEBPE, SLX1A, CHRNA1, ROCK1,
KMO, HTRA4, AWAT1, CCL5, CPLX4, MEIOSIN, PHGDH, C12orf42, AUH, PHETA2, DDR2, PTPRB, APOA5, PTPRH, OR51I2, CACNA1H, CDH22, PCDHB6, BBS1, ERVV-1, MFRP, AKAP3, GALNT15, HSPB9, FOXF2,
USP6, MTR, KCNK16, LHX1, B3GALNT2, VWA7, AKR7L, CEND1, SPEM2, UBE2K, RHOBTB3, KIAA2013, AIRE, OR9Q1, TENM2, NBPF14, FRMD1, C19orf85, MAFA, S100B, OTOF, L3MBTL1, ITK, GOLGA6C, RPL18,
HCRTR2, CLCA2, TMEM88, GPBAR1, DUSP10, LMAN2, MRPL16, MYO1G, OPRM1, SCAPER, A3GALT2, ZNF845, SLC6A3, FAM110D, SUN3, PAX7, ABCA10, ACSM5, FETUB, F2RL3, OR7D2, ZIC4, TLE6, SLC46A3, PBK,
CYP27B1, ADAP1, ASCL5, COMMD6, MSLN, SLC10A7, CARD18, CDHR4, ATR, RGS4, ABCB1, NEMF, HBP1, CDK13, GPR146, CD1D, SSX1, SLC7A2, KLRK1, MYORG, TCEAL2, GCSAM, GPD1, LHX5, TMEM255A,
JAML, H2BW1, PSD2, SLC49A4, GREP1, ARGLU1, FGR, SELPLG, ZNF496, RGCC, IL11, MGAM2, SIRPG, VSIR, PAX3, SEPTIN11, PIN4, TOMM20, OTP, PCDHGA7, CCDC190, OR5H2, NEURL3, ENTPD8, PRRT1B,
SPINK4, SCRT2, SMIM43, SMIM41, CCDC87, DYNC2I1, ATP13A5, PDC, HBG2, EPN1, MTHFD2, SYT15, RFLNB, PKP1, HHATL, ARHGAP20, SAMD4A, DMXL1, RAB5B, CASQ1, LRIT3, MRC1, SACK1A, UPK3BL2, CPNE5,
PIWIL3, CCL27, DHRS3, PROKR1, PARP4, HSPA1L, MAMDC2, ALLC, CDH3, ABCB11, DYDC1, ACVRL1, GABRG1, SLC30A4, WFDC8, PURG, NPIPA7, MT1HL1, PRSS55, DLL4, PARP10, RAMP3, GMCL2, IL2RB, CIMIP1,
EPS15, TSTD2, SRD5A2, TTC22, FAM131C, DEDD2, SLC10A4, RAD23A, OSR2, CALCOCO1, NPIPB9, HKDC1, ETHE1, PTGER4, SCML4, TRIM77, PXN, CARS1, SOX21, CUL3, KISS1, ZNF112, SLC27A3, SSMEM1, ZNF576,
OR51M1, C11orf87, ADGRG7, ATP7A, MTARC2, PPFIA1, MAP3K19, PRSS21, CTRB1, MYPN, BAHCC1, PCDHGB2, GPR3

Silenced gene: PTPMT1
